CRCGN014_HEPG2_3H:A18
Homo sapiens, Harmonizome dataset Carcinogenome Chemical Perturbation Carcinogenicity Signatures

ciprofibrate 21.38 um perturbation at 3 h in HEPG2 (Carcinogenome)

Set type: small molecule perturbation
Association: gene-small molecule perturbation associations by differential expression of gene following small molecule perturbation
Measurement: gene expression by L1000 assay

Increased expression (35):
- PMM2 (phosphomannomutase 2)
- MEST (mesoderm specific transcript)
- MAP7 (microtubule associated protein 7)
- SHB (SH2 domain containing adaptor protein B)
- NOTCH1 (notch receptor 1)
- UBQLN2 (ubiquilin 2)
- CXCL2 (C-X-C motif chemokine ligand 2)
- SLC27A3 (solute carrier family 27 member 3)
- MSRA (methionine sulfoxide reductase A)
- BZW2 (basic leucine zipper and W2 domains 2)
- NUDT9 (nudix hydrolase 9)
- SOCS2 (suppressor of cytokine signaling 2)
- ADGRE5 (adhesion G protein-coupled receptor E5)
- CYCS (cytochrome c, somatic)
- NOSIP (nitric oxide synthase interacting protein)
- INPP4B (inositol polyphosphate-4-phosphatase type II B)
- CBR3 (carbonyl reductase 3)
- MMP2 (matrix metallopeptidase 2)
- CREG1 (cellular repressor of E1A stimulated genes 1)
- GPATCH8 (G-patch domain containing 8)
- TOR1B (torsin family 1 member B)
- PLP2 (proteolipid protein 2)
- KLHDC2 (kelch domain containing 2)
- MAMLD1 (mastermind like domain containing 1)
- BUB1B (BUB1 mitotic checkpoint serine/threonine kinase B)
- CPSF4 (cleavage and polyadenylation specific factor 4)
- GSTZ1 (glutathione S-transferase zeta 1)
- NT5DC2 (5'-nucleotidase domain containing 2)
- SEC24C (SEC24 homolog C, COPII component)
- TGFBR2 (transforming growth factor beta receptor 2)
- STIMATE (STIM activating enhancer)
- EPN2 (epsin 2)
- TCTA (T cell leukemia translocation altered)
- ZNF768 (zinc finger protein 768)
- RXYLT1 (ribitol xylosyltransferase 1)

Decreased expression (34):
CCNB2, ZNF586, ST6GALNAC2, SLC35F2, CDC20, NFKBIA, SCAND1, OXA1L, HSD17B11, LYPLA1, ADI1, CD320, DNM1L, BPHL, IDH1, MAPK13, FDFT1, LDHD, CAB39, EDEM1, IGF2BP2, ATP6V1H, EBNA1BP2, EAPP, CCNB1,
TLR4, APOE, ECM2, CRELD2, CETN3, HLA-DMA, PDGFRL, CRYZ, NDUFA7
